Organism: Homo sapiens
Source: Harmonizome dataset Tahoe Therapeutics Tahoe 100M Perturbation Atlas
Set type: drug perturbation
Association: gene-drug perturbation associations by differential expression of gene following drug perturbation
Measurement: gene expression by RNA-seq

Increased expression (100):
GBE1, GOLGA4, ZNF292, SETD5, HELZ, TMF1, P4HB, LUC7L3, ANKRD12, YEATS2, MYH9, DSCAM, GOLGB1, RPL37A, FHIP1A, VEGFA, UBA6, PNISR, VMP1, MCL1, PCBP2, KMT2E, WAC, NPM1, WDR26,
CCNL1, PLAUR, ANKRD11, SRSF11, SEC31A, RPS2, TMEM41B, CSNK1A1, NUP58, TPR, SUCO, CTNND1, SRRM1, EEF2, COG6, ARF4, DDIT4, SMG1, UACA, CDK19, HIVEP2, RBM5, TMEM39A, MDM2, RPS12,
OGA, HSPA9, RNF24, PRELID2, EIF4B, P4HA1, BCLAF1, DSPP, EP300, PRRC2C, MT2A, TAF15, SREK1, SRSF4, PPP1R15A, SRRM2, PDXDC1, RAB6A, KDM2A, SFPQ, NFE2L1, KTN1, RRM2, SMAD4, CEP95,
ANKRD36, ZFC3H1, RPS6, PRKRIP1, TNFRSF10B, THOC2, FUBP1, INSIG2, KDM6A, HERC3, PNN, PTBP3, EIF3A, KMT2C, AKAP9, RPL7A, SUPT5H, ZMYM2, ACBD3, SLC2A3, MKI67, SEC24A, RCOR1, N4BP2L2, POLR2B

Decreased expression (100):
- HSPA5 (heat shock protein family A (Hsp70) member 5)
- FAT1 (FAT atypical cadherin 1)
- AHNAK (AHNAK nucleoprotein)
- GAPDH (glyceraldehyde-3-phosphate dehydrogenase)
- LOC112694756 (uncharaterized LOC112694756)
- TMSB10 (thymosin beta 10)
- SCD (stearoyl-CoA desaturase)
- TPT1 (tumor protein, translationally-controlled 1)
- ARL6IP1 (ARL6 interacting reticulophagy regulator 1)
- HSP90AA1 (heat shock protein 90 alpha family class A member 1)
- NDRG1 (N-myc downstream regulated 1)
- ARF1 (ARF GTPase 1)
- LMAN1 (lectin, mannose binding 1)
- RPLP0 (ribosomal protein lateral stalk subunit P0)
- KPNB1 (karyopherin subunit beta 1)
- CANX (calnexin)
- HSPD1 (heat shock protein family D (Hsp60) member 1)
- RPL35A (ribosomal protein L35a)
- FHIT (fragile histidine triad diadenosine triphosphatase)
- LDHA (lactate dehydrogenase A)
- HDLBP (high density lipoprotein binding protein)
- INTS6 (integrator complex subunit 6)
- CCND1 (cyclin D1)
- RPLP1 (ribosomal protein lateral stalk subunit P1)
- FTL (ferritin light chain)
- PTMA (prothymosin alpha)
- H1-0 (H1.0 linker histone)
- MSI2 (musashi RNA binding protein 2)
- RPL34 (ribosomal protein L34)
- S100A10 (S100 calcium binding protein A10)
- TENM3 (teneurin transmembrane protein 3)
- COPB2 (coat protein complex I subunit beta 2)
- ENO1 (enolase 1)
- FRMD5 (FERM domain containing 5)
- WWOX (WW domain containing oxidoreductase)
- PNRC1 (proline rich nuclear receptor coactivator 1)
- KRT18 (keratin 18)
- RPS24 (ribosomal protein S24)
- PKM (pyruvate kinase M1/2)
- SPDYA (speedy/RINGO cell cycle regulator family member A)
- PATJ (PATJ crumbs cell polarity complex component)
- KRT19 (keratin 19)
- ZNRF3 (zinc and ring finger 3)
- GPHN (gephyrin)
- DLG1 (discs large MAGUK scaffold protein 1)
- CALM1 (calmodulin 1)
- FUS (FUS DNA/RNA binding protein)
- DNAJA1 (DnaJ heat shock protein family (Hsp40) member A1)
- GNL3 (G protein nucleolar 3)
- PTPRK (protein tyrosine phosphatase receptor type K)
- UBE2I (ubiquitin conjugating enzyme E2 I)
- SMYD3 (SET and MYND domain containing 3)
- EZR (ezrin)
- UBE2E2 (ubiquitin conjugating enzyme E2 E2)
- TKT (transketolase)
- RPL4 (ribosomal protein L4)
- LRRC23 (leucine rich repeat containing 23)
- KDM3A (lysine demethylase 3A)
- R3HDM1 (R3H domain containing 1)
- BZW2 (basic leucine zipper and W2 domains 2)
- EIF4G3 (eukaryotic translation initiation factor 4 gamma 3)
- GNB1 (G protein subunit beta 1)
- SLC12A2 (solute carrier family 12 member 2)
- ABLIM1 (actin binding LIM protein 1)
- AGPAT3 (1-acylglycerol-3-phosphate O-acyltransferase 3)
- PARD3 (par-3 family cell polarity regulator)
- PPP1R10 (protein phosphatase 1 regulatory subunit 10)
- RNF43 (ring finger protein 43)
- YBX1 (Y-box binding protein 1)
- NBEAL1 (neurobeachin like 1)
- PHLDA1 (pleckstrin homology like domain family A member 1)
- HMGA2 (high mobility group AT-hook 2)
- PABPC1 (poly(A) binding protein cytoplasmic 1)
- VTI1A (vesicle transport through interaction with t-SNAREs 1A)
- DYNC1H1 (dynein cytoplasmic 1 heavy chain 1)
- HSPH1 (heat shock protein family H (Hsp110) member 1)
- ASH1L (ASH1 like histone lysine methyltransferase)
- ANXA2 (annexin A2)
- RPS5 (ribosomal protein S5)
- ACACA (acetyl-CoA carboxylase alpha)
- CCT4 (chaperonin containing TCP1 subunit 4)
- APBB2 (amyloid beta precursor protein binding family B member 2)
- SF3B2 (splicing factor 3b subunit 2)
- EPCAM (epithelial cell adhesion molecule)
- APP (amyloid beta precursor protein)
- RPL14 (ribosomal protein L14)
- TMEM123 (transmembrane protein 123)
- HMGB1 (high mobility group box 1)
- PKP4 (plakophilin 4)
- ACTG1 (actin gamma 1)
- RTN3 (reticulon 3)
- CD55 (CD55 molecule (Cromer blood group))
- SCFD2 (sec1 family domain containing 2)
- CCDC47 (coiled-coil domain containing 47)
- EIF4A1 (eukaryotic translation initiation factor 4A1)
- CFAP97 (cilia and flagella associated protein 97)
- SLC25A36 (solute carrier family 25 member 36)
- NPR2 (natriuretic peptide receptor 2)
- RACK1 (receptor for activated C kinase 1)
- UGDH (UDP-glucose 6-dehydrogenase)

Gene set: Topotecan (hydrochloride)_HCT15
Topotecan (hydrochloride) perturbation in HCT15 cell line (Tahoe Therapeutics)
